Organism: Rattus norvegicus
Source: Enrichr library DrugMatrix
Set type: genes differentially expressed in rat or human cells and tissues after a compound
Resource: https://ntp.niehs.nih.gov/drugmatrix/

Up-regulated or higher (305):
Rarres2, Selenow, Rnf10, Ctla2a, Nit2, Ca3, Cisd1, Baat, Itih4, Baz1b, Hprt1, Amacr, Cyb5a, Mtarc1, Rpl23, Lgals3bp, Skap2, Herpud1, Hmgcr, Pcolce, Tyrobp, Adh1c, C1qbp, Ugdh, C1qc,
Cnppd1, Os9, C9, Mrfap1, Cpb2, Iah1, Psme2, Higd2a, Golga7, Fgb, Grhpr, Cd14, Sar1b, Pnp, Sert1, Txnip, Serpind1, Gda, C13h1orf115, Ppp1ca, Cfi, Gnb1, Trir, Tardbp, Msrb1,
Bri3, Sparc, Ncln, Wfdc2, Nsdhl, Aif1, Capg, Tmem14c, Rpl12, Ube2g2, Sqor, Cd74, Atp6ap2, C1qa, Pts, Rad23b, Prkd3, Rnase4, Ugp2, Acta2, Lcat, Tmem50a, Nherf1, Plg, Cmpk1,
Cotl1, Tgm2, Klf15, Slc25a3, Slpi, Cdv3l1, Lyz2, Fmo5, Psmb3, Bsg, Rnaset2, Hsd17b2, Slc38a4, Urah, Lrp1, Wbp2, C1s, Stmp1, Alb, Cebpd, Mfsd2a, Slc22a7, Fcgr3a, Serpina11, Gpnmb,
Enpp2, Pck1, Mgp, Tmem176a, Npc2, C2, Pigr, Ctss, Ak3, Retsat, Cnpy3, Lrg1, Atp6v1a, Orm1, Emc3, Cpt1a, Rnf139, Itih3, Hp, Fam237a, Eef1b2, Ctdsp1, Selenop, Rmnd5a, Plac8,
Ube2z, Rnd2, Pdia5, Rps11, Mgst1, Vim, S100a9, Nupr1, Ccs, Cops9, Plau, Lamtor1, Manf, Rps20, Npm1, C1qb, Psme1, Sc5d, Rraga, Arhgdib, Rps3a, RT1-Da, Mat1a, Msmo1, Copz1,
Bcas2, Fcna, Tmem150a, Lamp1, Tor1a, Tmem256, Polr2i, A2m, Nrbp2, Atp6v1c1, Mgat4b, F5, Abhd14b, Tprg1l, Agt, Tat, Serpina10, Rps6, Chmp5, Cp, Il6r, Eif5, Isyna1, Hmox1, Lbp,
Txn1, Grn, Atp6v0b, Retreg1, Rnf114, Rhog, Btg2, Fabp7, Hspa8, Serping1, C4bpa, Itm2c, Stat2, Abhd2, RT1-DMb, Trim28, Pcsk6, Pla1a, Nsun2, Egln1, Wbp1l, Cdh1, Vps29, Hnrnpk, Dcn,
Fabp4, Scp2, Tmed2, Tpt1, Ypel3, Adh4, Col18a1, Stbd1, Idi1, Cd53, Cxcl9, Rab29, Tm9sf2, Lgals3, Rack1, Hck, Etnk1, Psmb10, Ndufb8, Fkbp1a, Klkb1, Smpd1, Cyp7a1, Stradb, Marchf6,
Sod2, Aspg, Akr1d1, Gys2, C3, Lrp2, Itpa, Tmt1a, Pttg1ip, Degs1, Cd302, Alad, Asgr2, F10, Ccl6, Rpl18, Cyp51, Slc40a1, Pdlim1, Dnase1l3, Vdac2, Rpl29, Gdf15, Enc1, Cstb,
Fh, Clu, Farsb, Lrp11, Myh9, Col4a1, Coa5, Gstt3, Pgam1, Gclm, Abca8a, Jade1, RGD1565157, Cisd3, Cxcl1, C4bpb, Srsf5, Tmem205, Prph, Lcn2, Serpina3n, Ang, Psmb9, Bloc1s2, Ankrd46,
Hexa, Nit1, Slc19a2, Gc, Dsp, Vtn, Apoe, Stat3, Jtb, Plpp2, Ly86, Atp5mc2, Rps10, Ppp2r1b, Apoa1, Tspan12, LOC100910973, Usp5, Tram1, Akr1a1, Ostf1, Rpl39, Dennd5a, Slc2a2, Lyve1,
Pole4, Mtarc2, Cnn3, Nudt21, Spcs3

Down-regulated or lower (295):
Aadac, Aadat, Abcb11, Abcb6, Acaa1b, Acaa2, Acadl, Acadm, Acads, Acadvl, Acat1, Acly, Acox2, Acp2, Acsl1, Adi1, Adora3, Adra2b, Adtrp, Agpat2, Ahcy, Ak2, Akr1c14, Akr7a3, Aldh3a2,
Aldh6a1, Anapc2, Ankrd13c, Aox1, Apcs, Apoa2, Apoa5, Apoc1, Araf, Arf5, Arhgef19, As3mt, Asgr1, Asic3, Atp5f1a, Atp5f1c, Atp5mc3, Atp5mf, Atp5pb, Atp5po, Avpr1a, Banf1, Bckdhb, Bkgd, C5l1,
Cavin3, Cdo1, Cela1, Ces1c, CES5, Chka, Clns1a, Clpx, Cmbl, Cops4, Cops6, Cox7b, Creg1, Crem, Crot, Csad, Csrp1, Cth, Cyp1a2, Cyp2a2, Cyp2c11, Cyp2c22, Cyp2c6, Cyp2e1, Cyp2f4,
Cyp3a18, Cyp3a23-3a1, Cyp4f6, Ddc, Decr1, Depp1, Dgat2, Dlg1, Dnajc15, Dnpep, Dohh, Dpyd, Dpys, Dus1l, Dusp2, Dusp7, Echdc2, Ehhadh, Ei24, Enpp3, Ephx1, Ephx2, Esd, Etfb, Ethe1,
Faap24, Fabp1, Fahd2a, Fam162a, Fasn, Fbxw5, Fetub, Fmo1, Fmo3, Fth1, G0s2, G6pc1, Gadd45gip1, Gamt, Gars1, Gbe1, Gchfr, Gck, Gckr, Ghdc, Gjb1, Gk, Glod5, Gls2, Glul,
Gnmt, Gsta2, Gstm1, Gsta3, Haao, Hacl1, Hadh, Hao2, Havcr1, Hibadh, Hmga2, Hmgn1, Hrg, Hsd17b10, HSD3B, Hspa5, Hspe1, Immt, Inhbe, Insig2, Isca2, Ivd, Kcna2, Kdelr1, Khk, Kynu,
Laptm4b, Ldha, Ldhal1, Lhpp, Lias, Lipc, LOC120101643, Ltap1, Lypla1, Macrod1, Maob, Map2k5, Mdh2, Me1, Mgmt, Micos10, Mif, Mmp2, Mrpl16, Mrpl28, Mrpl30, Mrps23, Mrps5, Mrps7, Mxd4,
Naxd, Ndufa3, Ndufa5, Ndufb10, Ndufb7, Ndufv2, Nedd4, Nfe2l2, Nlgn2, Notch2, Nptxr, Nr1h3, Nr1h4, Nrep, Nt5e, Osgin1, Otc, Pabir1, Pacc1, Pah, Park7, Pbld1, Pdcd6ip, Pdia3, Pdia4,
Pebp1, Pecr, Pemt, Perp, Pfdn5, Pgap6, Pgk1, Pgrmc1, Pgrmc2, Phlda3, Pitpnb, Pklr, Pmpca, Pmvk, Pnrc1, Polg2, Pon1, Popdc2, Ppa1, Ppcs, Ppp1r3c, Ppp4r3a, Prdx1, Prdx4, Prodh2,
Psma4, Psma6, Psmc2, Pxmp2, Qprt, Rab38, Rab5if, Rai14, Rbm8a, Rbp1, RGD1309362, RGD1563521, Rnf130, Rpl6, Rpp14, Rps8, Rpsa, Rrp7a, Sars1, Scn4a, Sdf2l1, Sdhb, Sdhd, Sephs2, Serpina3c,
Serpina3m, Shmt2, Sigmar1, Slc10a1, Slc22a1, Slc22a18, Slc25a25, Slc25a30, Slc34a2, Slc6a13, Snw1, Sod1, Spon2, Spp2, St3gal6, Stac3, Suclg1, Sult1a1, SULT1C1, Sult1e1, Sult2a1, Swi5, Sypl1, Tacr1, Tbca,
Tcp1, Tln2, Tmem53, Tsc22d1, Tsku, Tst, Tubb4b, Ubl3, Ubqln1, UGT1A6, Ugt2b15, Upb1, Uqcc2, Uqcrc2, Uqcrh, Urod, Vkorc1, Vps51, Zfp36l1

Set: Indomethacin-9.6 mg/kg in Water-Rat-Liver-5d
